Set: CRCGN015_MCF10A.TP53.M_24H:N02
Species: Homo sapiens
Database: Harmonizome dataset Carcinogenome Chemical Perturbation Carcinogenicity Signatures
Description: propyleneimine 34.93 um perturbation at 24 h in MCF10A.TP53.M (Carcinogenome)
Set type: small molecule perturbation
Association: gene-small molecule perturbation associations by differential expression of gene following small molecule perturbation
Measurement: gene expression by L1000 assay

Increased expression (81):
AGR2 DNAJB2 NR3C1 RRS1 ABHD4 POLD4 CNRIP1 ADO PPARG GPER1 KIF5C ABHD6 SLC25A14 SPAG4 IDE USP7 SSBP2 GNAI1 CCL2 ZNF672 SNX17 POLA2 TBX2 CYP26B1 ID2
TSPAN8 BACE2 CHN1 KDM5A ATP6V1E1 PRKAG1 ADIPOR2 UBXN2B GNB1 GNA15 INTS6 MUL1 TP53I3 AGBL5 ARL4D HCFC2 MEIS1 MCUR1 FZD2 MSMB HSD11B1 CYP4F12 EFEMP1 ITM2A NUBP2
CSTF2 DKK1 BBS4 NRBF2 ROM1 PJA1 CCT7 VCX3A MICALL1 MPV17 AP1B1 PLCB3 SRC ASXL1 ODF2 PTN MACROH2A2 PRSS2 RNF113A EFNB2 HAS2 DNPH1 ACTA2 UFC1 CCDC169-SOHLH2
TRAM1 ATP1A4 MACIR CLK3 PAAF1 ID1

Decreased expression (114):
TXNDC9, HMG20B, DSG2, CD320, SLC35A1, POLR2I, DNAJB6, VDAC1, GRN, HAT1, C2CD5, MTERF3, CDKN1B, TMEM131, PTK2, FOS, PDCL3, ATF5, PFN1, ZNF146, MMADHC, REV1, SUPV3L1, UXS1, PROM1,
UNC50, MFSD12, CLDN3, SMPD4, LSM5, MZT2A, KHDC1L, COX6C, MERTK, BMX, SLC25A12, EIF5B, LIPT1, LEFTY1, ZNF514, SF3A2, TWF2, ZNF250, S100A1, ABCB1, COX5B, PIP5K1C, CXCL14, IL12RB2, ZNF544,
TBCB, PIBF1, ABHD11, GCC2, ECI1, SARS2, NFE2L3, PTPRD, OLA1, SGK1, WIPI1, TNFRSF11A, PMS1, RANBP2, TGFBRAP1, OPLAH, ORC4, CYP20A1, ATP5MC3, ZNF573, SSB, CBR3, STARD7, SCGB2A1, ZC3H3,
COQ10B, GNE, TUBA4A, YIPF3, FARP1, MZT2B, ATP5F1E, FPGS, NANS, KLF11, L1TD1, CD55, PSMD5, SLIRP, CD74, NOS1AP, TAF5L, GID8, METTL5, RAI2, TNF, XKR8, CX3CL1, CEACAM7, CDC34,
TMEM127, CRIPTO3, A2M, LMAN2L, DCAF6, TTPA, APBA3, SEMA4C, NDUFB4, ADRM1, ECM1, LIN37, GIPC2, THNSL2
